BRD-K19245310
Homo sapiens, Harmonizome dataset LINCS L1000 CMAP Chemical Perturbation Consensus Signatures

Set type: small molecule perturbation
Association: gene-small molecule associations by differential expression of gene following small molecule perturbation
Measurement: gene expression by L1000 assay

Increased expression (232):
KIAA0586, WASF1, MACIR, PSMG1, DMXL1, PAPOLA, PPIA, PCNX4, CFL1, INTS8, USP32P2, ATP11B, IDH1, PCYOX1L, CYTH1, TBC1D4, PHKB, HSD17B4, MPP1, PGM3, TFRC, SNHG14, SUCLG1, B3GALT2, ZNF813,
WDHD1, NLGN4X, SNX24, DPYSL3, FABP1, PPIP5K2, WFS1, OXSR1, CEP43, FBXO34, LEFTY1, DCP2, RPL7A, UBR2, ATP8A1, WDCP, RFPL1S, IAPP, FH, MAPK1IP1L, VPS8, NGLY1, PAIP2B, APC, PPP1R12A,
EPB41L4B, ANKRD46, PLAAT1, PLCL1, DDX25, GLS, PLS1, FASTKD1, INTS12, DBT, SLC15A2, RECK, KLHL23, EFCAB14, OLFML3, MKKS, SLC25A17, PLA2G1B, BCL11B, TYW2, DICER1, R3HDM1, MBNL3, MIR600HG, IQGAP2,
TCF21, N4BP1, SSBP2, PPP2R5C, TTC13, CERK, LIN7C, TAF1A, GPD1L, TRIM24, SH3YL1, PLCB4, NCAPG2, SMC4, CEACAM21, RINT1, SYN3, LRRC2, RBM12B, KIF3C, NEK7, RGS7, TARDBP, PRDM2, CFTR,
XK, ADA, SLITRK3, UGT2B17, GATA4, HIPK1, ACTL6A, KCNQ1, GMNN, FZD5, GPM6A, RNF11, PHACTR1, ATP5F1A, VIL1, AP5M1, PRR5L, STRAP, IMMT, KCTD5, HSD17B6, TMPRSS2, FAM8A1, CENPE, RCOR1,
C2CD2L, LTN1, GAL3ST4, HMMR, COG5, PPP1CC, NKX2-2, CREB1, TEX2, ALAS1, MED20, KCND2, KARS1, SEPTIN6, PANK3, ZDHHC17, PWAR5, ARHGEF18, STMN2, ALDH6A1, THRA, TMOD1, ZNF529, AGTPBP1, RIMS3,
PITX2, DLGAP5, CLPS, PTPRO, ZNF571, RAP1A, MORF4L2, L1TD1, RBL1, SLC25A36, USO1, PRPF38B, FOXO4, TRIT1, VPS33A, BUB1B, ACYP1, HAUS6, RAD17, ADAMTS7, DNTT, DPY19L2P2, GALK2, POLB, VCL,
MCFD2, AGGF1, NUMB, TNS1, ZNF177, ZNF493, PPP2R2B, USP33, PNLIP, GAP43, MBTPS1, NPY, SNX2, RIC8B, RALGPS1, RUBCNL, TSLIG3A, TSFM, KPNA2, SLC25A4, AKTIP, EXD2, GNPTAB, SORT1, CRNKL1,
TTTY15, RPS15, BTN3A3, CDKN3, SCML2, CDKL1, STK38L, AP3M2, KRT24, HSDL2, USP48, CENPI, DPF3, PDGFRA, VPREB1, MTHFD2L, PTPN4, SMYD3, RYR2, STAT1, ANGPT1, ORC6, GCG, SENP5, MGST3,
CDYL, BTN3A2, ASPM, LIN28A, SACM1L, DUSP26, ZNF204P

Decreased expression (240):
TIMP1, RELB, ARHGEF5, CD63, EGFR, BAG1, ACSM1, YAP1, IL5RA, EVA1B, DHX8, TCHH, RPL13P5, CST6, CCDC170, NFKBIE, ABHD11, DIPK2B, ANKLE2, GUCY1B2, PDZK1, BPIFA1, ZNF408, MIA, ZNF516,
ABL2, AKR1C1, DNAAF1, SDC4, HDAC11, NUDT18, LTBR, VWF, MZT2A, ZNF771, PAX2, PRRG2, MAP4K1, ISG20, FUZ, TRAF1, SPDEF, MCRS1, SLC35H1, STRA6, SPHK1, DNPH1, SLC12A4, BIRC3, HYI,
RPL13A, CDCA4, ROR2, THBS3, NFKBIA, TXNRD3, ZHX2, SIL1, ACVR1, SPON2, PGLYRP4, C1orf35, TPSG1, BCL6, FCER1A, NFKB1, ZMYND10, RPL36AL, CHAD, SHMT2, HPS1, GRM4, PERP, RARB, GGT5,
PSTPIP1, SPPL2B, PAX8, PFKFB1, HTR1B, PRPF19, TCTN1, SLC39A1, AP4M1, CHRNA9, CYTH2, FANCC, EPS8, RGS12, SLC27A2, PHLDA3, SLC9A8, FKBP10, OSMR, DCP1A, HTR3A, TSPAN1, MXD4, FBN2, CLDN3,
MMP26, NNMT, CLCF1, EMID1, PTDSS2, MATN1, ADAM28, GPER1, HOXB7, MYL5, RASGRF1, ZNF3, DNASE1L2, CYB561D2, CLN6, HOXB1, TFPI2, BHLHE40, ABCA12, GPR87, LORICRIN, LHX3, PLEKHA1, FHL2, CNTFR,
DNAJC17, RNF216, SLC67A1-AS, SUSD5, PTGES, SCN10A, EWSR1, TNFRSF10B, PRDM12, FZD8, GEMIN7, GLB1L, IL37, SLC6A20, RRP7A, OBP2A, AKR1C2, INTS14, PTPRU, DUSP4, TKFC, RGR, GSS, MYO1E, ZNHIT2,
TEX28, DHX58, NFKB2, NRL, SLC6A14, TACC2, MATN4, MCM7, POLM, GPX1, FRMD1, CHRM4, CXCL14, LRP2, AKR7A3, COL9A3, CAMK1, ZNF385D, INO80B, SCAND2P, MMP14, KRT9, TYMP, NOP53, DLX6,
IL9R, COL11A2, ACR, SFRP1, CYP1B1, TRRAP, MSMB, TRPC2, CYP2F1, CGA, GTF2H4, RNF39, KRT2, SLC66A2, SMG9, CYP27A1, FZD2, SPAG4, HOXB5, FRY, HOMER3, TBC1D22A, POU2F1, EMP3, CAPN6,
OVOL1, OGFOD3, RBMS2, SEMA4A, LCN1, SIX1, YIPF2, SLC22A14, ST6GALNAC2, GJB3, SMPD2, BATF, TFPI, DCHS2, ALDH3A1, LY6E, ABCC2, SQSTM1, DRICH1, CTBP2, FOXC2, SHMT1, SLC41A3, CDSN, TRIM8,
FBXO2, CHMP6, TAF1D, HPN, POLR3C, INSL4, MYG1, HOXA11, STK16, PRY, PLA2G4A, LMX1B, TPBG, DPM2, EPS8L1
